# LJP006 HME1 3H-sirolimus-10

Organism: Homo sapiens
Source: Enrichr library LINCS L1000 Chem Pert
Set type: genes differentially expressed after treatment with a drug or compound
Resource: https://clue.io/

Up-regulated or higher (36):
PTGS2 GSTZ1 CXCL8 GPX1 KLHL21 HSPA1A HERPUD1 TBL1X DNAJB1 CADM1 NPR3 LIMCH1 NUPR1 MXRA7 MX1 HMOX1 CDKN1A STAT1 PNKP TSPAN13 SEL1L3 PPP1R15A MAMLD1 OSBPL10 EDEM1
ITPR3 DDIT3 ASNS TXNRD1 NKX3-1 TNFSF10 MFAP2 ALDH1A3 HSPA6 KRT19 HSPA8

Down-regulated or lower (51):
S100A8, TFAP2A, PDLIM3, RRS1, GAS1, IRS1, PLN, IKBKE, FABP4, FAP, PI3, CLCA2, SFRP1, DDX21, YTHDF1, ASPH, S100A7, CNR1, CLCA4, SOX4, MEIS1, JADE2, RGS2, CXCL14, HES1,
BCL11A, SPRR1B, AREG, HOXA10, APOD, WEE1, H2BC5, SACS, KANK1, TLR4, SCGB2A2, APOLD1, HOXA5, TENT5A, SINHCAF, GREM1, CXCL11, HOPX, SIRPA, SPARC, SPRR1A, NAV2, S100A9, TCF4, NUAK1,
FILIP1L
